Set: CXCL8
Species: Homo sapiens
Database: Enrichr library LINCS L1000 CRISPR KO Consensus Sigs
Set type: genes differentially expressed after knockdown, knockout, mutation or overexpression of the named gene
Resource: https://maayanlab.cloud/sigcom-lincs/#/Download

Up-regulated or higher (242):
ABAT, ABCA8, ABCB1, ACP5, ACSL1, ADAMTS1, ADGRF5, ADGRL4, ADIRF, ADRA2A, AKAP12, AKR1B1, ALDH3A2, APOLD1, ARF3, ARG2, ARHGAP29, ATP1B3, ATP5ME, ATP8A1, AZGP1, BANP, BASP1, BCAM, BEX1,
BEX3, BRD2, BRD4, BST2, CACNA2D2, CANT1, CAP1, CAVIN2, CCL19, CCL4, CD36, CDC42, CDH5, CDKN1A, CHMP4A, CHP1, CLDN5, CLEC2B, CLEC3B, CLGN, CNIH4, CNPY2, COA3, CPB1, CPM,
CRABP2, CREM, CSK, CSNK1A1, CSNK1D, CTH, CTSK, CTSL, CXCL14, CYFIP2, CYP4B1, CYTIP, DACH1, DCLK1, DDIT3, DDRGK1, DLC1, DNAJA1, DNAJA3, DNAJC12, DNALI1, DRAP1, DUSP4, DYNLRB1, ECHDC3,
ECM1, EFNA1, EGFL6, EIF5A, EIF6, ELOVL5, EMC3, ERG, ERGIC3, ETS2, EXT1, F2RL1, FABP4, FIS1, FOSB, FOSL1, FXYD5, GIMAP6, GNAS, GNG11, GNG5, GOLT1B, GPR171, GPX1, GSTT2,
GUCY1A1, HAX1, HLA-DPA1, HLA-DPB1, HLA-DRA, HMOX1, HSBP1, ICAM2, IFI16, IFI27, IFI30, IFI44, IFI44L, IFI6, IFIT1, IL13RA2, IL6ST, INPP1, IRF9, ISG15, KIAA0040, KIF1A, KIF5B, KLF5, KRT14,
LGALS3BP, LPCAT1, LPL, LRRFIP1, LSP1, LUM, LY6E, MAFB, MAGED1, MAGED2, MAP2K1, MARCKS, MAST4, MECOM, MGLL, MIF, MLF1, MLPH, MMD, MT1E, MT1M, MX1, MYC, MYLIP, NAA15,
NDUFS2, NDUFS8, NEDD8, NENF, NEU1, NIT1, NPC1, NPTX2, NPY, NPY1R, NSG1, NUPR1, PCOLCE, PDCD6, PDGFD, PDK4, PDLIM4, PEA15, PEG3, PELO, PFDN2, PFKFB3, PGF, PLA2G2A, PLIN2,
PNOC, POLR3K, PON3, PPARG, PPP1R13B, PRDX2, PRKAR2B, PRR7, PRSS23, PSMA7, PTX3, REC8, RETREG1, RFTN1, RGL1, RGS16, RGS4, RGS5, RIT1, RNASE1, RPL26L1, RPN1, RPS27L, RRAGC, RSAD2,
S100A13, S100A4, SAMSN1, SCG5, SEC61G, SEPHS2, SERPINB6, SLC2A6, SLC38A2, SLC50A1, SLCO4A1, SMAD7, SNAI2, SNX11, SPP1, SPRY1, SST, STEAP4, STK10, STMN2, SV2C, TAC1, TAF9, TAX1BP3, TBC1D4,
TCIM, TENT5A, TFPI2, THBS4, TM4SF1, TMSB15A, TPBG, TSPAN13, TSPAN8, TSPYL5, TWIST1, UPP1, WASL, WTAP, XAF1, YY1AP1, ZDHHC11

Down-regulated or lower (248):
ABHD10, ACAP2, ACSL4, ACTG2, ADA, ADA2, ADAM19, ADAM28, ADAT1, ADD3, ADM, AFP, AKR1B10, ALDH5A1, ANP32E, ANXA1, API5, APOBEC3B, ARHGAP32, ARHGAP5, ASMTL, ATP11B, ATP2A2, AZU1, BACH1,
BCAS3, BHLHE41, BLM, BUB3, C1S, CALB1, CAMK2N1, CAV2, CBR4, CBX7, CD1B, CD1E, CD3E, CDCA4, CDK14, CELSR2, CEMIP, CEP55, CETN2, CHPT1, CLC, CLDN10, CLEC5A, CNN1, COL15A1,
COL5A2, CREB3L2, CRYBG1, CSTA, CUTC, CXCL5, CYP1B1, CYP26A1, CYP27B1, CYP4F3, DCUN1D1, DCUN1D4, DDX3Y, DEFB1, DERA, DKK1, DMD, DMPK, DST, EFEMP1, EFR3A, EGLN3, EIF1AY, ELANE, ELP1,
FABP7, FERMT1, FGF1, FGFBP1, FGFR3, FLNA, FOXC1, FOXN3, FUBP1, GABRP, GALNT12, GAS1, GATM, GLG1, GNAQ, GNPTAB, GPATCH8, GPX2, GRB7, HACD1, HLA-DOB, HMGCS1, HNRNPA3, IGF2BP3, IKBKE,
IL2RG, INPP5F, JAG1, KCNMB1, KCNN4, KDM5D, KIF11, KLK10, KPNA3, KRT23, KRT6A, KYNU, LAD1, LCN2, LGR4, LIG1, LMOD1, LPAR6, LRP4, LTBP1, LTF, LYZ, MAP3K7, MBOAT7, MDFIC,
MEIS1, MEIS2, METAP2, MMP12, MMP7, MOB1A, MPHOSPH9, MPO, MS4A3, MTMR11, MUC5B, MYBL1, MYH11, MZB1, NACC2, NCK1, NLRP2, NMI, NOL8, NOTCH3, NPHS2, NPR3, NQO2, NTS, NUP37,
OPA1, PADI2, PAK2, PAQR3, PDE4B, PDZD8, PDZK1, PGAP2, PIGB, PIK3CB, PJA2, PLAU, PLN, PNMA8A, POLD1, POLE3, PPP1R3C, PRG2, PRKCA, PRKD3, PRP4K, PRPF4, PSIP1, PSMD5, PTBP2,
PTCH1, PTHLH, PTPRZ1, RAI14, RB1, RCBTB2, RFC3, RFC5, RGCC, RNASE2, RNASE3, RNH1, RPS4Y1, RUBCNL, S100A7, S100A8, SDC1, SDHD, SEPHS1, SERPINA1, SERPINB9, SERPINF1, SH3YL1, SIRT3, SLC11A2,
SLC16A1, SLC24A3, SLC47A1, SLC9A6, SNCAIP, SNX4, SORL1, SPIB, SPOCK1, SPRR3, SQLE, SRC, ST13, STAR, STEAP3, STK38L, SUB1, SUCLA2, SVIL, SYNE2, TARBP1, TARDBP, TBL1XR1, TCF7L2, TKTL1,
TLK1, TMEM123, TMEM158, TMEM38B, TMPO, TNC, TPM2, TRAPPC2, TRMT2B, UBE2N, UBR7, VPS13C, VTCN1, VWA8, WDR11, WNT5A, YBX3, YTHDC2, ZC3H13, ZDHHC17, ZFP36L2, ZNF264, ZNF451
